Organism: Homo sapiens
Source: ChEA3 benchmark signatures
Content: genes that go down after a single transcription factor is knocked out, knocked down or overexpressed (GEO study)

Genes (303):
HDAC1, EEF1A1P9, TRMT112, AKR1C1, RPL7A, PRDX6, BEX3, TPD52L1, POLR2J, MT2A, MTHFD1, IMPDH2, LGALS1, H4C3, EIF3H, ECHS1, CCT4, RPL36A, RPL23A, MRPL36, HACD3, RRM2, FBL, SETD1B, BLOC1S2,
SEPHS2, PSMC5, CCT7, ZNG1A, S1PR3, RPS23, BRIP1, CBX1, ISOC1, AKR1C3, MT1X, EBPL, SEM1, TMEM9, UQCRFS1, CDKN3, RPS6, SOD1, MIF, LDHA, GINS1, RPS3A, EPB41L4A-AS1, ATP5PF, CYP1A1,
RACK1, CDK1, FEN1, RPL13A, NIT2, DUT, PSMC1, RPL39, NDUFB9, RPL6, RPS4X, MRPL16, PRR11, MDH1, MT-ATP6, TFF3, DRG1, EEF2, TFF1, MRPS24, MICOS10, AHSA1, POLR2G, RPS7, RPL8,
PTDSS1, SNHG19, CUTA, MRFAP1, UNG, PSMC3, FTH1, SLC25A6, H2AZ1, TMEM14B, SDHA, PCLAF, CCT2, RPL22, STUB1, SRSF1, GLRX5, HNRNPA1, ABCG2, POP7, COX8A, GGCT, PTGER4, BPIFA4P, MIR4435-2HG,
RPL29, EIF3G, ZWINT, NACA, MRPL22, KRT18, TRIM16, CYC1, GLO1, UGT1A10, SET, NOP10, KPNA2, C1QBP, GNG10, PHB2, SMIM19, TXN, PABPC1, ETFA, THOC7, RPL3, CCNB1, RPL11, ENO1,
HMGB2, RPS18, LSM7, NDUFA8, PNN, PSMC6, TBCA, TUBB4B, CETN2, RPLP0P6, RPL34, SNRPF, RPS3, STARD3NL, RPL13, RPL18, RPS2, BCAS3, BAG3, MRPS33, PRDX1, ITGAE, SRP68, HSD17B10, UBE2C,
NDUFA1, TOM1L1, CCT3, GDI2, EEF1G, DNAJC15, IRX3, ATP5MC1, IER5, PEBP1, UBE2T, MT-CO1, RPL14, ATP5PD, SYNJ2BP, ACTG1, GMNN, RPL9, TUBA1C, EEF1B2, NME1, ENOPH1, RPL12, BAG1, SLC31A2,
ISCU, NQO1, HNRNPUL2-BSCL2, SNHG6, GMFB, SNRPG, CHCHD3, GCSHP5, SNRPE, RAD21, GSTO1, NBPF14, PPIA, FAM220A, SNHG1, TKT, SAC3D1, TUBA1B, IRAK1, GNAS, AURKA, CMC2, RPLP0, BLVRB, RPL36,
RPL32, HMGN2, RNASEH2A, ATP5MG, CCT8, RPL15, SELENOS, SH3BP5, TUBB, HSPA8, CDK4, RPL4, UQCRQ, TMEM14C, SNHG8, BCAS2, COX6B1, PTGES3, AHCY, UBE2S, GET1, RPS17, NDUFA12, KIAA1191, CACYBP,
RPS6KB1, HINT1, PCNA, TRMT5, RPS15, RAD51C, CKS2, HMGB3P1, HSP90AB1, MRPL3, SNRPB, TMA7, EEF1A1, UGT1A8, IER3, RPL41, NAP1L1, RPL35, CKS1B, HMGB1, PRC1, COX6C, HMGN3, SLC25A3, RPS8,
BOLA3, GTF3A, RPL10A, ADI1, LMNB1, HSPD1, SF3B6, RPSA, HDGF, TATDN1, TPI1, GAS5, TMEM106C, SSB, PARK7, THOC3, SFN, NELFCD, SEC11A, UQCRH, PSMA6, GOLGA5, RPL35A, ARL6IP1, RPS5,
BOD1, RPL17, RAB13, DHX40, ZNF146, NPM1, RPL22L1, NBPF9, RPL26L1, PTTG1, ARPC3, RND3, HILPDA, PABPC3, RAD23B, EIF3L, MYL6, ERP29, MRPS23, HSPE1, MZT2A, BHLHE40, SLC25A5, RACGAP1, GSTM3,
CETN3, ARMCX6, RAN

Experiment: RARA KD HUMAN GSE26298 CREEDSID GENE 69 DOWN
